Organism: Homo sapiens
Source: CM4AI KOLF21J CRISPRi Gene Perturbation Atlas, Harmonizome

Up-regulated genes (220):
A1CF, ABCD2, ACOT1, ACP4, ACRBP, ACTL7A, ADGRL3, AGPAT5, ALPK2, AMER2, AMH, ANKRD62, AQP7, ARFGEF1, ARHGAP15, ARHGEF7, ARL13B, ART1, ASTL, AVP, BCL2A1, BCL2L15, BMP5, BTG4, C11orf87,
C16orf54, C16orf82, C1QTNF12, C5orf58, C9orf43, CA1, CAPS, CCDC170, CCER2, CCSER2, CD1C, CDK5R2, CEACAM20, CES3, CFAP157, CHRND, CHST12, CIMIP2B, CIMIP3, CKM, CLEC18C, CMTM2, COPS2, CREG2, CSNK2A2IP,
CST1, CUTC, CXCR2, CYP2A6, DAD1, DCDC2B, DDC, DKK2, DNAJC18, DRD5, DRICH1, EIF4E1B, EVPL, F2RL2, FABP4, FAM153A, FATE1, FBXO24, FCGBP, FGF16, FLACC1, FNDC8, FXYD3, FZD6, GABBR1,
GALNT5, GALR2, GATA3, GCSAM, GFAP, GFI1B, GGT5, GGTA1, GJB5, GLYATL1B, GOLGA8N, GOLGA8R, GPR12, GPR88, GPRC5D, GPRC6A, H2AC1, HBA1, HHATL, HLA-DQA1, HLX, HMX1, HPR, HRC, HSH2D,
IFIT1B, IFNK, IGF1R, IL1R2, IL2RA, IL4, INSM1, IP6K3, ISM2, ISOC2, JAGN1, KCNS1, KRT72, LAIR1, LAMP5, LCP2, LMX1B, LOC122526780, LRRC45, LYNX1, MAPK11, MCRIP1, MEOX2, MEPE, MIEF1,
MRC1, MYH15, NAT2, NIPSNAP1, NKPD1, NOL10, NPDC1, NT5DC4, OGFRL1, OR10AG1, OR1D2, OR52A5, OR56A3, OR9Q1, OSTN, OXER1, PABPC1L2A, PCNA, PECAM1, PHACTR3, PIGV, PLA2G5, PLPP4, PNMA5, POM121C,
POU4F1, PPARGC1A, PPP1R14D, PRAP1, PRH2, PRODH, PSD4, PTGDS, PTH2, PTK6, RASSF1, RBPMS2, RDH8, RGPD6, RGS22, RNASEH2C, ROPN1L, RORC, RPL3L, RS1, RUNDC3B, SDR9C7, SERPINB5, SIDT1, SIGLEC11,
SLC17A8, SLC22A10, SLC25A45, SLC26A7, SLC26A9, SLC28A1, SLC36A3, SLC38A8, SMIM17, SOWAHC, SP140, SPATA25, SPATA31G1, SPDL1, SPDYE17, SPDYE9, SPINK14, SPZ1, SRMS, ST6GALNAC1, STING1, SYTL3, SZT2, TCAP, TDRD6,
TM4SF19, TMEM215, TMEM31, TMPRSS11D, TMPRSS13, TNFSF10, TNFSF13, TPD52L1, TPPP, TRIM52, TRPC5OS, TTLL2, UBA7, UBL4B, UMOD, UNC13C, UNC45B, ZNF154, ZNF507, ZNF79

Silenced gene: ZNF571
